Gene list: Ftorafur
Species: Homo sapiens
Database: Enrichr library LINCS L1000 Chem Pert Consensus Sigs
Set type: genes differentially expressed after treatment with a drug or compound
Resource: https://maayanlab.cloud/sigcom-lincs/#/Download

Up-regulated or higher (248):
ABCG2, ADAMTS3, ADCY1, ADGRA3, ADGRL2, ADGRL3, ADO, ALDH5A1, ALOX15B, ANXA1, AOC1, AP3M2, APC, ARPP21, ASPM, ASRGL1, ATP2B4, ATP8B1, AUTS2, BASP1, BAZ2A, BCHE, BHLHE41, BNC2, BPHL,
C3AR1, CA2, CA8, CAP2, CAPN2, CARM1, CAST, CBX5, CCL4, CCNF, CCT5, CD320, CD40, CDC45, CELSR2, CFI, CHST1, CIT, CLC, CLOCK, CNOT6, CNR1, COG7, COL21A1, COL4A5,
CPM, CS, CTBP2, CTPS1, CUX1, CXADR, CYBA, CYBB, DDX42, DENND1B, DIPK1A, DLD, DMXL2, DNAJC7, DYNC1LI2, DZIP1, ECM1, ECPAS, EDNRA, EIF5A, EIF5B, ELP1, ENAH, ESR1, EXOC5,
FAM120A, FGFR2, FOXG1, FOXJ3, FRMD4B, FUS, GCLC, GDE1, GOLGA8A, GPER1, GPNMB, GPR161, GRAMD1C, GRB14, GREB1, GRIA2, HEATR1, HMGCS1, HNRNPA0, HNRNPAB, HSPA1A, HSPA4, HSPA5, IFI27, IFIT1,
IFRD2, IL7R, INSR, IPO13, ITM2C, KAT6A, KHDRBS3, KLHL41, KLK6, LGALS3BP, LGR4, LMNB1, LONP2, LPAR6, LPCAT1, LRIG1, LYPD1, LYZ, MARCKS, MBOAT2, MBOAT7, MBP, MKNK2, MMP9, MOXD1,
MPPED2, MRFAP1L1, MUC16, MYBPC1, MYBPC2, MYH10, MYH2, NAV3, NBPF10, NCAPD3, NDNF, NEFH, NKG7, NLGN1, NOTCH2NLA, NPIPB3, NPM1, NR2F2, NRIP1, NUCKS1, NUP107, OLR1, PACSIN3, PARP2, PCDH9,
PDLIM3, PDLIM5, PEG3, PFKM, PGAM1, PIK3CD, PLEKHA5, PMEPA1, PNN, POPDC3, PPP2R5E, PRG2, PRPF8, PSMC1, PTCH1, PTPRD, PTPRN2, PURA, RAB5B, RAI14, RANBP6, RBPJ, RCBTB2, REEP1, RHOBTB3,
RLN1, RLN2, RNASET2, ROBO1, RPP38, RREB1, S100A11, SALL1, SCAF11, SCGB1A1, SF1, SFTPA2, SHCBP1, SLC22A1, SLC26A2, SLC39A8, SLC4A4, SLC7A5, SNAPC3, SNTB2, SOBP, SORL1, SOX4, SPATA7, SPIN1,
SPON1, SRSF1, STK10, STK38, SUPT16H, SUSD4, SYNJ2BP, TARP, TBC1D31, TBC1D9B, TCN1, TDP1, TFF3, TFPI2, TGFBI, THBS1, THBS4, THSD7A, TKT, TLE1, TLR4, TM9SF3, TMBIM6, TNNT1, TNPO2,
TPBG, TRIB2, TRIP13, TRPS1, TSPYL5, TTN, TUBB4B, TUFM, TYROBP, USP7, VDAC1, VLDLR, VPS28, WDFY3, WDR6, WFDC2, WT1, ZC3HAV1, ZDHHC7, ZFP36L1, ZNF160, ZNF354A, ZNF721

Down-regulated or lower (243):
PIR, PDE2A, FGG, JAG1, S100A2, SSBP2, GNAS, METTL5, KLHL21, COQ10B, SERTAD2, ACOT9, DMAC2L, TTR, PHYH, LEPR, GEM, GABARAPL2, AKR1A1, ATF3, PKP1, CD55, TM4SF4, MT1G, ITGA6,
PSPH, AKR1C3, ADCY3, SERPINB9, LYRM1, FGB, PRDX4, GTF2B, APOD, NMB, MT1HL1, TM4SF1, F2RL1, ISCU, TMT1A, RRAS, SRC, LY96, TMEM134, TNFRSF1B, CXCL14, GPC3, LGALS2, TOM1L1, ABHD4,
CCL19, AHSG, IL15RA, TMEM50B, OLFM4, SNCG, FABP7, PFN2, PROM1, ARHGDIB, FKBP1B, MT1X, ELF1, APOB, STIMATE, SCPEP1, SCRG1, GPX2, ANXA5, UTP18, HPRT1, ACKR3, MAMLD1, RGS13, TSPAN4,
CHI3L2, G0S2, NDUFB5, ASL, HDAC9, FEZ1, MT1F, REG1A, FDXR, ANXA4, ARHGAP12, POLR2L, SLC33A1, MT1H, RNF13, MIA, DCLK1, PLA1A, ADIRF, CTTN, CDKN2C, COL9A3, S100A8, WIF1, CD200,
ALB, ERBB4, MAB21L2, CRISP3, KRT5, AFP, RAB29, SAP30, PCK2, TSPAN8, LOX, KDM5D, SELL, SERPINI1, P4HA1, DRAM1, NDRG2, GBE1, CD52, TRAPPC3, RPS27L, RBPMS, RCAN1, POLR1D, COXFA4,
BEX1, JCHAIN, CIAO3, ARL4A, RTL8A, CHST2, MYO6, MT2A, NUP85, DNAJA3, PLAAT3, CD48, DKK1, ZNF586, SNAP23, SLC19A2, SOX10, CD36, PVALB, CHPF, PMP22, LPL, SGCE, AGT, SUPV3L1,
NEFM, ATP6V0E2, TBC1D9, RPS4Y1, CLU, ALDH4A1, DUSP5, PTX3, RFTN1, RND3, LY75, TUBA4A, ARHGEF40, NR3C1, ACKR1, CD69, CYBRD1, MOSPD1, SERPINA3, SOD3, AKR7A2, IFI35, EIF1AY, FST, APOBEC3G,
PCP4, CXCL3, ARHGAP29, CHRDL1, RHOC, FABP4, IL6, GYG1, CASP3, CST3, LSM5, SERPINB5, SOX9, PERP, PDLIM4, PMAIP1, SPINK2, HS1BP3, KRT17, TOB1, SNAI2, AQP1, CLEC3B, CAV1, SPOP,
NRN1, STAT5A, MFGE8, EIF2AK3, ARHGEF6, MRPS16, VTCN1, LBP, METRN, MT1E, VAPA, HTATIP2, DDX3Y, LTBP3, RARRES1, VAMP5, ARHGAP15, ADH1B, VEGFC, PTGS2, NEDD9, KRT14, IFT20, S100A7, MAPKAPK5,
PRKCB, APBB2, DBI, GPX3, MCOLN1, SPINK1, GCH1, PLA2G2A, FGFR3, HOXC6, EFNA1, RBP4, DDIT4, PPP1R2, NUPR1, PPARG, HAT1, CRLF1
